Zidovudine-1540 mg/kg in Corn Oil-Rat-Liver-1d
Rattus norvegicus, Enrichr library DrugMatrix

Set type: genes differentially expressed in rat or human cells and tissues after a compound
Resource: https://ntp.niehs.nih.gov/drugmatrix/

Up-regulated or higher (284):
C9, Dpm2, Ninj1, Rps6, Fabp1, Rbp1, Pgcka1, Clk4, Nufip1, Map2k5, Gjb1, Rps11, Tmpo, Tcp1, Dpyd, Kgd4, Dram2, Cul3, Washc3, C1qbp, Nfe2l2, Rps3a, Cdk1, As3mt, Arf4,
Sdc2, Uqcrc2, Itpa, Pyroxd2, Akr7a3, Vtn, Osbpl9, Timm13, Canx, Mbl1, Top1, Nfib, Amfr, Cyp3a23-3a1, Lmbrd1, Clpx, Wdr18, Mtss1, Acox2, Mtx2, Immt, Hprt1, Sec11a, Txn1, Hao2,
Rpl32, Pitrm1, Tsku, Ephx1, Ldhal1, Cyp1a2, HSD3B, Uqcrh, Cyb5a, Gbe1, Fads1, Rps20, Slc3a2, Slc39a8, Jade1, Atp5mc3, Stt3b, Srsf11, Rpl10a, RGD1565157, Tent2, Tuba1b, Apoo, Ppa1, Eif3h,
Ubl3, Ugdh, Aldh6a1, Luc7l2, Ndufb11, Tceal8, Vegfa, Gstp1, Zfhx4, Erlec1, F10, Cops9, Dnaaf9, Cib1, Tmem256, Kdelr2, Sub1, Marchf6, Selenow, Zfand6, Diaph1, Havcr1, Acadl, Mrpl16, Rad23b,
Rbis, Cyp2c22, Prpf39, Rps6kb1, Tspan12, Trpm7, Dnaja2, Acaa2, Ptcd3, HIAT1, Gstm1, Gsta3, Ufsp2, Eif2s1, Selenof, Cyp2c6, Grhpr, Ece1, Atp6ap2, Gnpnat1, Slu7, Bltp1, LOC100125365, Scn4a, Rpl6, Dennd5a,
Pecr, Mtarc2, Apoa2, Alb, Pah, Ndufb8, Dusp7, Pemt, Dnajc15, Rnf19a, Vps29, Tgoln2, Mrps30, Pacc1, Rpl12, Cbfb, Cyp2a2, St3gal6, Pcbp1, Lrp1, Uqcc2, Tbce, Mrps12, Upb1, Churc1,
Sec23b, Mdh2, Tfrc, Ints13, Son, Mlycd, Hnrnpm, Lsm14a, Arl2bp, Phb2, Arl8b, Yrdc, Serpina3c, Rnls, Rnpc3, Gk, Efr3a, RGD1564906, Kat2b, Atp5po, Col4a5, Lypla2, Ola1, Ssr2, Nqo1,
Cks1b, Fem1b, Kctd6, Nlgn2, Rbbp7, Serbp1, Notch2, Hadh, Pum3, Ddc, Hmga2, Rab5if, Slc40a1, Avpr1a, Apoc1, RGD1561181, Spp2, Glod5, Dusp11, Usp33, Slc35b3, Pitpnb, Trappc13, Dab2ip, C2,
Sparc, Acsl4, Cept1, Nme2, Yipf5, Tmed9, Tubb4b, Smad5, Rpl39, Cdc50a, Prdx1, Enpep, Alad, Erlin1, Timm8a1, Fam98a, Pnrc2, Rnase4, Ufl1, Adora3, Mmp2, Ndufa5, Yipf1, Irak1, Fetub,
Aadac, Tmem97, Cog2, Mif, Prdx4, Lsm5, Rps19, Araf, Hnrnpk, Lypla1, Fbxw5, Ppp1cb, Dnpep, Rnf128, Selenop, Rps8, Osgin1, Rdh11, Cltc, Uba2, Zfp36l1, Cstb, Adi1, Mgmt, Rsl1d1,
Abcb6, Cdkn2c, Comt, Actl6a, Eif4e, Cmbl, Atp1b1, Nipsnap1, Serpina10, Popdc2, Echdc1, Fndc3a, Hspe1, Tmed7, Mal2, Fads2, Rbbp6, Rarres2, Macroh2a1, Dpys, Ankrd13c, Spcs3, SULT1C1, Atp5f1d, Urod,
Cyp3a18, Cnot8, Tacr1, Cmc1, Sorbs1, Calm2, Pnrc1, Adprs

Down-regulated or lower (316):
Abat, Abcc2, Abcc6, Abhd14b, Abi1, Acaa1b, Acadm, Acat1, Acly, Acox1, Acsl1, Adh1c, Adtrp, Agpat2, Agxt2, Ahcy, Aif1, Ak3, Akr1a1, Akr1c14, Aldh3a2, Amacr, Anapc11, Ang, Ankrd46,
Aox1, Apcs, Apoa5, Apoe, Asgr1, Asic3, Tat, Atp5f1c, Atp5mc1, Atp5mc2, Atp6v0b, Azgp1, Baat, Babam2, Bcas2, Bsg, Btf3, C13h1orf115, C18h18orf32, C1qa, C1qb, C1qc, C1s, C4bpa, C4bpb,
Ca3, Cavin3, Cbs, Ccdc47, Ccs, Cd302, Cd74, Cdc42, Cdo1, Ces1c, Ces1e, Cfi, Ciao2a, Cideb, Clec4f, Clta, Clu, Cmpk1, Coa5, Commd5, Copb2, Copz1, Cox14, Cox5a, Cox7b,
Cp, Cpb2, Cpn1, Cpq, Creg1, Crot, Csad, Cth, Ctsc, Ctss, Cycs, Cyp2e1, Cyp4f6, Dapk1, Dcxr, Ddx24, Depp1, Dgat2, Dhrs1, Dhtkd1, Dmgdh, Dnajc3, Dnase1l3, Uox, Dstn,
Echdc2, Echs1, Eci3, Eef1b2, Ehhadh, Eif2s2, Eif5, Emc3, Enpp3, Etfb, Fahd2a, Fam120a, Fasn, Fbp1, Fbxo9, Fcna, Fgb, Fh, Ftcd, Fth1, Furin, G0s2, G6pc1, Gabarap, Gamt,
Gars1, Gc, Gckr, Gda, Ghdc, Glul, Gnmt, Gsta2, Guk1, Haao, Hacd2, Hacl1, Hadhb, Hal, Hectd1, Helz2, Higd2a, Hikeshi, Hmgcs1, Hoga1, Hp, Hpn, Hrg, Hsd17b10, Hsd17b2,
Hsd17b6, Hspa5, Hspa8, Iah1, Ibsp, Idi1, Insig2, Insyn1, Itih3, Katnbl1, Kcna2, Khk, Klkb1, Kynu, Lamp1, Lamtor4, Lcat, Ldha, LOC120101643, LOC120102456, Lrpprc, Macrod1, Mag, Mat1a, Mcee,
Mgat3, Mgst1, Micos10, Mpc1, Mrfap1, Mrpl17, Mrps23, Mrps35, Mrps5, Msmo1, Mtch2, Ndufaf8, Ndufb7, Ndufv2, Nit1, Nit2, Nlrp6, Nme3, Npc2, Npm1, Nptxr, Nr1h3, Nsdhl, Nsun2, Nt5e,
Ntmt1, Oas1k, Orm1, P4hb, Pbld1, Pccb, Pck1, Pdia3, Pdia4, Pdia5, Pet100, Pfdn5, Pgap6, Pgk1, Pigr, Pkig, Pklr, Plaat3, Plac8, Plg, Plpp3, Pmvk, Pole4, Pon1, Ppp1r3c,
Prelid1, Proc, Prodh2, Prph, Psmb7, Psmc2, Psmd13, Psmd2, Psmd4, Pts, Pttg1ip, Rab17, Rab29, Raly, Rcl1, Rdh7, Reep6, Retsat, Rexo2, Rida, Rpl23, Rpsa, Rrp7a, RT1-Da, Samm50,
Sdf2l1, Sdhb, Secisbp2l, Selenbp1, Serf2, Serp1, Serpina3m, Serpina3n, Serpind1, Serping1, Shmt2, Siae, Sigmar1, Slc22a1, Slc22a18, Slc22a7, Slc25a25, Slc25a3, Slc25a30, Slc27a2, Slc2a2, Slc37a4, Slc6a13, Slco2b1, Slpi,
Smim14, Smpd1, Snrnp25, Snw1, Snx3, Sod1, Srd5a1, Srsf5, Stap2, Stmp1, Suclg1, Sult1a1, Sult1e1, Sult2a1, Sumo3, Swi5, Taldo1, Tbca, Tm4sf4, Tmed2, Tmem147, Tmem14c, Tmem150a, Tmem176a, Tmem205,
Tprg1l, Tpsb2, Trap1, Trir, Tsc22d1, Tst, Txndc15, Ube2b, UGT1A6, Ugt2b15, Urah, Use1, Uso1, Vkorc1, Vmp1, Wdr83os
